Organism: Homo sapiens
Source: CM4AI KOLF21J CRISPRi Gene Perturbation Atlas, Harmonizome

Up-regulated genes (227):
ACOT12, ACY3, ADCYAP1, ADH5, AEN, AGAP1, AGAP2, AKR1B15, ANGPTL5, ANKRD30B, ANKRD55, ANKS4B, ANKZF1, ANXA13, ARMH2, ASB17, ATF7IP2, AVP, AVPR1A, BBS4, BDKRB1, BFSP2, BLNK, BMP5, C12orf71,
C17orf113, C1orf162, C2CD4A, C7, C8orf74, CABP4, CACNG3, CCL25, CCNA1, CCP110, CD19, CD248, CDKN2B, CETP, CFAP45, CHI3L2, CHIT1, CHRND, CHST11, CIROP, CISD1, CLCA1, CLDN14, CLDN34, CLEC12A,
CLEC1B, CLEC9A, CNR1, COL19A1, CORO6, CPAP, CREB3L2, CRYGB, CTXND1, CX3CR1, CYLC1, CYSLTR1, DDX53, DHH, DHRS1, DLAT, DMBX1, DNAJC5G, DOCK2, ELOVL3, EMP1, EMX2, EZHIP, FABP12, FAM153A,
FCER2, FEZ2, FMR1NB, FOLR2, FRS3, GAD1, GALNTL5, GDF7, GFAP, GOLGA8N, GPR6, GRIN1, H2BC1, HMGCS2, HNF1B, HOATZ, IHH, IL9R, INSM1, IRAG2, IRF4, ISL1, ISL2, JCHAIN, KCNA2,
KCNA7, KCNJ1, KLF1, KLRF1, KRABD3, LDHAL6A, LGALS4, LMOD3, LOC124904942, LRCOL1, LRRC7, LRRD1, LRRIQ4, LUZP2, LY6K, LY96, MAB21L2, MAGEB2, MAP1LC3B, MC5R, MEIKIN, MEIS1, MESP1, MLC1, MLN,
MOBP, MRGPRE, MTO1, MXI1, MYL11, NCBP2L, NLRP1, NMUR1, NOTUM, NOX3, NPPC, NUDT21, OAS2, OC90, OCM, ODAPH, OLAH, OLIG2, OR10A6, OR10G4, OR52P1, OR9Q1, PCDHB1, PDCD1, PEAR1,
PERM1, PHKG1, PLCD4, PLD1, PPIL1, PRB4, PRC1, PRDM5, PRG4, PRMT3, PRR23A, PRRT2, PVRIG, PYGL, RAET1E, RASGRP3, RGPD5, RGS4, RGS8, RNFT1, ROPN1L, RPRML, RPS6KC1, RXFP2, S100Z,
SCARA5, SCGB2B2, SDR9C7, SEC14L3, SERTAD4, SERTM2, SH3TC2, SIRT3, SLC22A7, SLC25A31, SLC32A1, SLITRK1, SND1, SPDYC, SPMIP1, SPMIP10, SPMIP11, SRD5A2, STAP1, STING1, STMND1, STOM, SYCP2, SYNE3, TACR2,
TAF1B, TBC1D7-LOC100130357, TEDDM1, TEX36, TMEM100, TMEM270, TMPRSS7, TPTE, TRPV5, TSGA13, TWIST1, UBAP2, UGT2A1, VASN, VAX2, VPS9D1, VSX1, WDR64, WDR87, XRCC5, ZACN, ZBTB42, ZC3H11D, ZNF429, ZNF436,
ZNF692, ZSWIM1

Silenced gene: INPP5F
